Gene set: CPC014 A549 6H-h7270-10.0
Species: Homo sapiens
Database: Enrichr library LINCS L1000 Chem Pert
Set type: genes differentially expressed after treatment with a drug or compound
Resource: https://clue.io/

Up-regulated or higher (156):
CYP51A1, CNOT3, CNOT8, ADRA1A, FRMPD1, CA12, ST3GAL6, COPS7B, IL2RB, ITGA1, KRT12, H2AX, NUSAP1, NPY, ELP4, CEP72, APBA1, ABI2, MAP2K2, RELB, ITGB3, ZNF862, VEGFA, COPZ2, ARHGAP28,
RARB, MAP3K4, GOLGA1, IREB2, ITGA10, RFPL3, KIAA0319L, PSG3, DECR2, SYNRG, JAG2, UBR7, ELK1, CS, CALCRL, C6orf120, HNRNPA3, ANGEL2, EID1, RBFOX1, HBS1L, CD163, PDE6G, DSN1, TMEM230,
PPFIBP2, CD80, NR0B1, XK, APOOL, PTPN12, DBH, BHMT2, NUDT7, NBR1, RREB1, AICDA, COPS8, SLC25A4, POU3F2, CCDC91, RPA1, DR1, HTR5A, KHDRBS3, TAF9B, ITIH3, CDC14B, ITGB4, INSL4,
C1orf35, FRS2, COL18A1, HLA-F-AS1, PTGES, TGM2, PLCB3, NOTCH1, IL16, CCDC144A, GOSR2, PNLIPRP2, APMAP, DAPK1, APBB2, CREBL2, IL22RA1, ATG13, DKFZP434A062, FPGS, TBC1D9B, KCNA2, MYLK, NRG1, MCOLN1,
ACOX3, TRPM3, AKR1C2, AOX1, MSX1, COL1A1, PMPCA, ANKRA2, DST, HLA-DRA, REEP4, CLCN4, COCH, IFI44L, TAF7L, GZMK, ARHGAP11A, ISYNA1, PLPBP, GHR, NR0B2, IGHM, LHX1, TGFB2, ITSN1,
KRT31, ALMS1, NCR3, FBLN2, LCN2, LEPR, NPEPL1, FBXO24, PATJ, KIR3DL1, BIN3, CLASP2, RAB11FIP2, ITGA8, MTMR7, GALR2, MARS1, CSAD, ATP6V0A2, KHSRP, PARD3, ARID1A, CCNA2, CYP2E1, CCNA1,
DHRS12, KAT7, ABCB4, NR2F6, PRY, CCHCR1

Down-regulated or lower (109):
- GABRB1 (gamma-aminobutyric acid type A receptor subunit beta1)
- TMCO1 (transmembrane and coiled-coil domains 1)
- TSPAN4 (tetraspanin 4)
- CDHR1 (cadherin related family member 1)
- NMT1 (N-myristoyltransferase 1)
- CASP10 (caspase 10)
- GATA3 (GATA binding protein 3)
- TSKU (tsukushi, small leucine rich proteoglycan)
- EIF1AX (eukaryotic translation initiation factor 1A X-linked)
- NIPSNAP1 (nipsnap homolog 1)
- GNA11 (G protein subunit alpha 11)
- SH3BP5 (SH3 domain binding protein 5)
- CLN3 (CLN3 lysosomal/endosomal transmembrane protein, battenin)
- PUM2 (pumilio RNA binding family member 2)
- H3C8 (H3 clustered histone 8)
- CGGBP1 (CGG triplet repeat binding protein 1)
- CSPG5 (chondroitin sulfate proteoglycan 5)
- ALX3 (ALX homeobox 3)
- CTNS (cystinosin, lysosomal cystine transporter)
- RPAP1 (RNA polymerase II associated protein 1)
- ACAA2 (acetyl-CoA acyltransferase 2)
- COL10A1 (collagen type X alpha 1 chain)
- ERLIN1 (ER lipid raft associated 1)
- CHL1 (cell adhesion molecule L1 like)
- PTPRK (protein tyrosine phosphatase receptor type K)
- DDX3X (DEAD-box helicase 3 X-linked)
- ACTR2 (actin related protein 2)
- CACNB1 (calcium voltage-gated channel auxiliary subunit beta 1)
- ANK2 (ankyrin 2)
- ASGR1 (asialoglycoprotein receptor 1)
- NRAS (NRAS proto-oncogene, GTPase)
- ESRRG (estrogen related receptor gamma)
- HFE (homeostatic iron regulator)
- CCDC15 (coiled-coil domain containing 15)
- ACSL5 (acyl-CoA synthetase long chain family member 5)
- KCND3 (potassium voltage-gated channel subfamily D member 3)
- CCL18 (C-C motif chemokine ligand 18)
- TIMM9 (translocase of inner mitochondrial membrane 9)
- CEP85 (centrosomal protein 85)
- ACSBG1 (acyl-CoA synthetase bubblegum family member 1)
- CDK5RAP3 (CDK5 regulatory subunit associated protein 3)
- CAPRIN1 (cell cycle associated protein 1)
- DNAJC4 (DnaJ heat shock protein family (Hsp40) member C4)
- PRR15L (proline rich 15 like)
- GPR137 (G protein-coupled receptor 137)
- BIN1 (bridging integrator 1)
- CENPM (centromere protein M)
- MVB12B (multivesicular body subunit 12B)
- CIB2 (calcium and integrin binding family member 2)
- WDR26 (WD repeat domain 26)
- CASP1 (caspase 1)
- JMJD6 (jumonji domain containing 6, arginine demethylase and lysine hydroxylase)
- AIMP2 (aminoacyl tRNA synthetase complex interacting multifunctional protein 2)
- RFX5 (regulatory factor X5)
- FDFT1 (farnesyl-diphosphate farnesyltransferase 1)
- DAXX (death domain associated protein)
- CD207 (CD207 molecule)
- HLA-DRA (major histocompatibility complex, class II, DR alpha)
- AURKA (aurora kinase A)
- B3GALT1 (beta-1,3-galactosyltransferase 1)
- CDKN1C (cyclin dependent kinase inhibitor 1C)
- SLC25A16 (solute carrier family 25 member 16)
- HSPA1A (heat shock protein family A (Hsp70) member 1A)
- ERAP1 (endoplasmic reticulum aminopeptidase 1)
- CRHR2 (corticotropin releasing hormone receptor 2)
- BMP4 (bone morphogenetic protein 4)
- NOC2L (NOC2 like nucleolar associated transcriptional repressor)
- PGRMC1 (progesterone receptor membrane component 1)
- APOB (apolipoprotein B)
- SMNDC1 (survival motor neuron domain containing 1)
- AASDHPPT (aminoadipate-semialdehyde dehydrogenase-phosphopantetheinyl transferase)
- CD81 (CD81 molecule)
- PHKB (phosphorylase kinase regulatory subunit beta)
- IRF5 (interferon regulatory factor 5)
- COPZ1 (coat protein complex I subunit zeta 1)
- ALDH6A1 (aldehyde dehydrogenase 6 family member A1)
- BNC2 (basonuclin zinc finger protein 2)
- LOC1720
- BHLHE40 (basic helix-loop-helix family member e40)
- ASMT (acetylserotonin O-methyltransferase)
- EEF1E1 (eukaryotic translation elongation factor 1 epsilon 1)
- EHD1 (EH domain containing 1)
- DMAC2L (distal membrane arm assembly component 2 like)
- DEPDC5 (DEP domain containing 5, GATOR1 subcomplex subunit)
- TUBB6 (tubulin beta 6 class V)
- FAM120A (family with sequence similarity 120 member A)
- ARHGAP25 (Rho GTPase activating protein 25)
- LINC00574 (long independently transcribed non-coding RNA 574)
- COMT (catechol-O-methyltransferase)
- LPGAT1 (lysophosphatidylglycerol acyltransferase 1)
- CAPNS1 (calpain small subunit 1)
- RAC2 (Rac family small GTPase 2)
- RECK (reversion inducing cysteine rich protein with kazal motifs)
- CISD1 (CDGSH iron sulfur domain 1)
- ALMS1 (ALMS1 centrosome and basal body associated protein)
- GNPDA1 (glucosamine-6-phosphate deaminase 1)
- RGS10 (regulator of G protein signaling 10)
- TMEM267 (transmembrane protein 267)
- TMEM258 (transmembrane protein 258)
- PRKAR1B (protein kinase cAMP-dependent type I regulatory subunit beta)
- CLDN7 (claudin 7)
- NUS1P3 (NUS1 pseudogene 3)
- RNMT (RNA guanine-7 methyltransferase)
- FAM149B1 (family with sequence similarity 149 member B1)
- MTCL1 (microtubule crosslinking factor 1)
- FGFR2 (fibroblast growth factor receptor 2)
- XBP1 (X-box binding protein 1)
- CCDC81 (coiled-coil domain containing 81)
- EP300 (EP300 lysine acetyltransferase)
